Set: Raltitrexed_LS 180
Species: Homo sapiens
Database: Harmonizome dataset Tahoe Therapeutics Tahoe 100M Perturbation Atlas
Description: Raltitrexed perturbation in LS 180 cell line (Tahoe Therapeutics)
Set type: drug perturbation
Association: gene-drug perturbation associations by differential expression of gene following drug perturbation
Measurement: gene expression by RNA-seq

Increased expression (100):
- KRT18 (keratin 18)
- HSPA8 (heat shock protein family A (Hsp70) member 8)
- TPT1 (tumor protein, translationally-controlled 1)
- ACTG1 (actin gamma 1)
- EZR (ezrin)
- HSP90B1 (heat shock protein 90 beta family member 1)
- LMO7 (LIM domain 7)
- GFPT1 (glutamine--fructose-6-phosphate transaminase 1)
- KRT8 (keratin 8)
- EIF1 (eukaryotic translation initiation factor 1)
- NEBL (nebulette)
- AFF1 (ALF transcription elongation factor 1)
- P4HA1 (prolyl 4-hydroxylase subunit alpha 1)
- BTBD9 (BTB domain containing 9)
- MUC13 (mucin 13, cell surface associated)
- GBE1 (1,4-alpha-glucan branching enzyme 1)
- SRRM2 (serine/arginine repetitive matrix 2)
- TPM3 (tropomyosin 3)
- PPP1R15A (protein phosphatase 1 regulatory subunit 15A)
- MT2A (metallothionein 2A)
- FNDC3B (fibronectin type III domain containing 3B)
- LOC112694756 (uncharaterized LOC112694756)
- FAM13A (family with sequence similarity 13 member A)
- GOLGA4 (golgin A4)
- FHIP1A (FHF complex subunit HOOK interacting protein 1A)
- LRRFIP1 (LRR binding FLII interacting protein 1)
- ATP1B1 (ATPase Na+/K+ transporting subunit beta 1)
- GOLGB1 (golgin B1)
- EEF1A1 (eukaryotic translation elongation factor 1 alpha 1)
- ESYT2 (extended synaptotagmin 2)
- LAMC2 (laminin subunit gamma 2)
- BACE2 (beta-secretase 2)
- DHFR (dihydrofolate reductase)
- UNC13B (unc-13 homolog B)
- RPS12 (ribosomal protein S12)
- SEL1L (SEL1L adaptor subunit of SYVN1 ubiquitin ligase)
- CEACAM5 (CEA cell adhesion molecule 5)
- PGK1 (phosphoglycerate kinase 1)
- ABHD2 (abhydrolase domain containing 2, acylglycerol lipase)
- HSPA9 (heat shock protein family A (Hsp70) member 9)
- MLF1 (myeloid leukemia factor 1)
- ATF3 (activating transcription factor 3)
- TMSB4X (thymosin beta 4 X-linked)
- WHRN (whirlin)
- MBNL2 (muscleblind like splicing regulator 2)
- AGAP1 (ArfGAP with GTPase domain, ankyrin repeat and PH domain 1)
- SBF2 (SET binding factor 2)
- EMP1 (epithelial membrane protein 1)
- CRY1 (cryptochrome circadian regulator 1)
- HNRNPA1 (heterogeneous nuclear ribonucleoprotein A1)
- ANXA1 (annexin A1)
- VEGFA (vascular endothelial growth factor A)
- PSD3 (pleckstrin and Sec7 domain containing 3)
- FBXO32 (F-box protein 32)
- HDLBP (high density lipoprotein binding protein)
- RPS6KA5 (ribosomal protein S6 kinase A5)
- BAIAP2L1 (BAR/IMD domain containing adaptor protein 2 like 1)
- PDIA3 (protein disulfide isomerase family A member 3)
- JUN (Jun proto-oncogene, AP-1 transcription factor subunit)
- PER2 (period circadian regulator 2)
- HLA-A (major histocompatibility complex, class I, A)
- MT1X (metallothionein 1X)
- GNPDA1 (glucosamine-6-phosphate deaminase 1)
- SLC12A2 (solute carrier family 12 member 2)
- GAREM1 (GRB2 associated regulator of MAPK1 subtype 1)
- TXNIP (thioredoxin interacting protein)
- MARCHF3 (membrane associated ring-CH-type finger 3)
- AFDN (afadin, adherens junction formation factor)
- NCOR2 (nuclear receptor corepressor 2)
- PFKFB3 (6-phosphofructo-2-kinase/fructose-2,6-biphosphatase 3)
- ANP32B (acidic nuclear phosphoprotein 32 family member B)
- SVIL (supervillin)
- NEDD9 (neural precursor cell expressed, developmentally down-regulated 9)
- GRB10 (growth factor receptor bound protein 10)
- ATP2B1 (ATPase plasma membrane Ca2+ transporting 1)
- PATJ (PATJ crumbs cell polarity complex component)
- SIK3 (SIK family kinase 3)
- DNM2 (dynamin 2)
- BTG1 (BTG anti-proliferation factor 1)
- RORA (RAR related orphan receptor A)
- RPL13A (ribosomal protein L13a)
- KDM7A (lysine demethylase 7A)
- SORL1 (sortilin related receptor 1)
- PDIA6 (protein disulfide isomerase family A member 6)
- PARD3B (par-3 family cell polarity regulator beta)
- PPARD (peroxisome proliferator activated receptor delta)
- KCNK1 (potassium two pore domain channel subfamily K member 1)
- ATXN1 (ataxin 1)
- MYO5B (myosin VB)
- ST13 (ST13 Hsp70 interacting protein)
- EIF4B (eukaryotic translation initiation factor 4B)
- BNIP3 (BCL2 interacting protein 3)
- EGLN3 (egl-9 family hypoxia inducible factor 3)
- FOS (Fos proto-oncogene, AP-1 transcription factor subunit)
- MXD1 (MAX dimerization protein 1)
- UBR4 (ubiquitin protein ligase E3 component n-recognin 4)
- AKAP12 (A-kinase anchoring protein 12)
- BZW1 (basic leucine zipper and W2 domains 1)
- BNIP3L (BCL2 interacting protein 3 like)
- LGR4 (leucine rich repeat containing G protein-coupled receptor 4)

Decreased expression (100):
GAPDH, PTMA, MUC6, NPSR1, VCL, RPLP1, TMSB10, TNS4, HSP90AA1, HSPD1, PABPC1, RAB10, S100A6, CEMIP, GPHN, HSPA5, SLCO1B3, RPL23, HMGB1, ACTN4, SCD, RPL5, ANXA2, PKM, RPS19,
CCND1, RNF43, HMGA1, RPL34, PDLIM5, PHLDA1, ITGA6, MAML2, RPL35A, GMDS, ASPH, PNISR, SLC7A11, RPS24, POTEF, CD44, TPM1, PRKDC, FERMT1, ANTXR2, EIF4G2, RBM39, ARL6IP1, GNAS, TAF15,
RPL17-C18orf32, KRT19, EEF2, ATP1A4, MDM2, RPLP2, ROCK2, FHIT, VDAC1, ATF4, EGR1, GREB1L, MTAP, INSIG1, MUC5AC, TOP1, LRPPRC, S100P, PALLD, MBNL1, ONECUT3, ITPR2, FOSL1, CALM1, HNRNPH1,
SLC38A2, NALF1, GPRC5A, TMBIM6, LAMA4, EIF4A1, RPL12, RPL36, SLC25A5, ATP2A2, FUT8, IER3, HSD17B12, PFN1, NRXN3, ABLIM1, SERPINB1, HNRNPD, ATP5F1B, CALM2, TANC1, HDAC2, ATAD2, PTEN, PCBP2
